Increased drug resistance in K-562, OTA-3998 1.0 µM
Homo sapiens, BioGRID ORCS

Phenotypic readout: cell proliferation

Cells: K-562 (Chronic Myeloid Leukemia Cell Line)
Setup: Drug Exposure, 34 Days, OTA-3998 1.0 µM
Phenotype: response to chemicals
Library: Human Activity-optimized genome-wide library (CRISPRn, knockout, Cas9)
Format: Pool, positive selection
Genes scored: 18318
Analysis: Log2 Fold Change (L2FC)
Hit criterion: Score.1 (CRISPR Score (CS)) > 4.0
Study: Tsvetkov P (2019), PMID 31133756

Hits (1):
- FDX1 (ferredoxin 1): CRISPR Score (CS) 5.96
